ELF5
Homo sapiens, Harmonizome dataset CM4AI KOLF21J CRISPRi Gene Perturbation Atlas

E74-like factor 5 (ets domain transcription factor). The protein encoded by this gene is a member of an epithelium-specific subclass of the Ets transcritpion factor family. In addition to its role in regulating the later stages of terminal differentiation of keratinocytes, it appears to regulate a number of epithelium-specific genes found in tissues containing glandular epithelium such as salivary gland and prostate. It has very low affinity to DNA due to its negative regulatory domain at the amino terminus. Several alternatively spliced transcript variants encoding different isoforms have been described for this gene. [provided by RefSeq, Jul 2011] (NCBI Entrez Gene Database, 2001)

Set type: gene perturbation
Association: gene-gene perturbation associations by differential expression of gene A following perturbation of gene B
Measurement: gene expression by RNA-seq

Increased expression (258):
HRH1, DCAF4L1, PCDHB1, TMEM151A, HES3, SLC4A9, ADTRP, CACNA1I, COL8A1, GDNF, GIMAP2, REN, CRB1, ZEB2, FGL1, ZNF285, CD4, CFAP70, CFAP74, GRHL3, C1orf53, ENTHD1, KLRK1, IL22RA1, PRICKLE4,
CYP2E1, FAM221B, PTGFR, UBE2U, CNDP1, CTAG2, GRM2, NPR3, MMRN2, DCST1, APOA5, LOXL4, ASCL5, OR14A2, BANF2, LHX1, EPHB3, C2orf78, THRSP, CA9, ARRDC2, ZNF451, OR51L1, FAM229A, PNOC,
TREML1, CORO6, MYO16, MYO1A, ANGPTL7, HLF, CIROZ, ZAR1, RAG1, YIPF7, MCHR2, ST6GALNAC1, SCEL, FMO3, MUSTN1, ENKUR, OR1C1, GC, OGA, MYOCOS, VEGFD, SPATA31H1, C17orf114, C17orf113, SMIM35,
OR52P1, LY6L, CFAP299, CCDC197, MEIOSIN, H1-8, MPIG6B, PRDM6, NDP, DLK1, PYDC1, LTBP2, TLE6, CAPN11, ACTL8, IZUMO4, FAM153A, FAM3D, TBX20, CES3, CFHR4, AMBP, AKR1D1, OLAH, PCDHGC4,
PCDHGC3, NPIPB7, DDTL, CAPN8, ATP2B3, CDKN2A, KCNT1, MIA, TLR1, IL5, XPNPEP2, DLX3, ABCB5, MAMLD1, KCNV1, SLC25A51, VHLL, PCDHGB4, TFAP2A, TMEM132D, BMX, MLANA, SIGLEC16, SCGB1A1, GDPD3,
GFRAL, TPPP3, CHRFAM7A, DES, STAB1, GAGE10, SOWAHA, KLK6, GCOM1, BAHCC1, PEBP4, CLEC4D, CLEC4C, ARG1, HOXD3, C16orf78, CXCR5, FATE1, CT55, P2RX3, ZCCHC12, THBD, SV2B, ISL2, TNR,
MS4A7, SLC6A12, IL12A, ALPP, LAMP3, MEIS2, PCDHAC1, OR14A16, CLCA1, CYP2C19, KNTC1, KCNA7, EPN3, GPRC6A, SYTL4, GOLGA8T, GREM1, ZNF835, ZPBP, TTC24, NNMT, LRRC38, OPALIN, MT1A, ROS1,
ALOX15B, AZIN2, FZD9, SOSTDC1, SLC24A4, OTOP2, MAPK11, AGO1, RUFY4, NYX, C9orf57, SLC38A3, PSG3, MOG, CMPK2, ROM1, NBPF20, TMEM161A, PDPR, GSDMB, POLR3C, VSTM5, SYNPO2L, EML5, IFI27,
ATG4A, TATDN3, CC2D1B, TDG, FZD8, WAPL, TRO, SCRN3, OPTC, SERF1B, GRID2IP, RTN1, DNAJB9, MSRB1, PWP2, SRSF1, STRIP1, NINL, DGCR6, TRIB1, ACBD3, ZNF627, CARMIL1, LHFPL2, ADAMTS8,
LRRC37A2, RCBTB2, DNAAF10, ZNF106, ATL1, MTO1, G2E3, EIF4G1, EML4, TPK1, ZFAND3, ITPRIPL1, ARHGEF2, KCTD7, SLC18A2, NHS, DKK3, GPRASP2, DDB1, TNFAIP1, IL18BP, DOCK2, MED24, AIMP2, POLG,
INTS15, PPP1R3B, CACNB1, SPIRE2, FOSL1, ZBTB45, WDR43, KXD1

Decreased expression (114):
TERB1 ARHGEF15 SLC5A11 FAM194C CCT6B SHISA7 KCNE1 HYPK RASSF6 ACADL OTX1 PRCD GNB3 DNAH7 DNAJB7 ZNF230 GABRA4 SLC16A3 FHIP2A LOC112694756 HEY1 ZNF446 OAF SCN4A LRRC73
SMOC1 ZNF780A DDIT4L BTK DEGS2 IQCC SHC2 ADRA1A TMEM45B TICAM2 XIRP2 S100A14 DNPEP KCNF1 CCDC73 RHBDF1 PAGE4 MROH8 UPK2 TP63 IDE ANXA9 LRP2 YIPF6 TYMS
SERP2 CRPPA SEMA3B GALNT12 PTPRA TEX15 P3H2 KLKB1 PLTP MYOF ZNF222 DENND1C PEX39 PER2 CHGA EGFL8 NECAB2 RASL11B DNAJC18 CCNB2 ISCA2 NTN4 CDC50B EIF2B2 COA4
ANKIB1 ANLN SPINT2 GCC1 PACSIN3 AKT1S1 ZNF862 BCL3 COL12A1 ZBTB7C PLPP6 EHBP1L1 RGS9 NPIPA1 ALOX5 CBLL1 PRDM2 PIK3R4 CHMP1A CLSTN2 TESK1 RDH12 TPH2 H3C11 ZNF26
ZNF708 PHACTR2 AK7 PAN3 PHKA1 CUTA STARD4 KCNC4 ACAT2 WDR76 EIF4A3 AAK1 CFL1 ZNF35
